Gene list: ERBB3 knockdown 96h PC3
Species: Homo sapiens
Database: Enrichr library L1000 Kinase and GPCR Perturbations
Set type: genes differentially expressed after knockdown, knockout, mutation or overexpression of the named gene
Resource: https://clue.io/

Up-regulated or higher (300):
LCN1, UBR2, MATN1, ERCC5, AXIN1, GFM1, PKDREJ, DLG2, S100A5, PHGDH, CBLIF, CERS6, OTUB1, SCN11A, CCDC92, KIR2DL1, ING4, APAF1, TRAPPC6A, ATXN3, BLCAP, KCNK2, GRM5, CNOT4, EPB41L5,
CRHR1, LINC02249, MMP27, KRTAP2-4, FER1L4, OPRK1, MINK1, RAPGEF3, PCDHGA11, NPHP1, GPX5, ZNF221, ADGRA3, RPN1, SERGEF, PDCD6, SOX4, N4BP2L1, KCNJ5, KIR2DL4, PLEKHA8P1, TSPAN2, MIER2, HSD17B14, IL23A,
RYR2, CUL9, EFNB1, INTS5, GOLGA6A, ECEL1, USP3, FSTL4, SNX2, UPK3A, RAD52, IGFBP2, GRIN1, DAXX, RASAL2, ZXDB, TRMT44, ZNF76, HCN4, PPEF2, ZNF480, CSNK1D, RPS4X, ZNF518A, SNORA21,
ELSPBP1, RAP1GAP, CYP11A1, PRPS1L1, GFOD1, SMG7-AS1, RP2, NOD1, BRD7P3, LRCH1, CCT8L2, MC3R, TMSB10, MAGEB3, GADD45A, LOC729164, NCOA3, CAT, EDN1, RNF185, REPS1, ZKSCAN8, CDC42EP2, OR7E24, ADCY10,
MAST2, HBBP1, NFATC3, DSTYK, FLJ11710, KLHL24, LOC441601, LPAL2, CACNA1S, BAIAP2L2, DLGAP2, GYS2, SEMG1, H2BC13, HSPA12A, WSCD2, ATP2B3, PGRMC2, DRD1, TRPC4, LILRB5, SNW1, GRN, ASH1L, PPWD1,
GGA2, TRPC5, RFPL1S, TRPV5, DEPDC5, GLP2R, CD300A, GJA9, DMPK, ATXN8OS, MAMLD1, TRIM29, CEP290, ARHGAP26, GALT, SEMA7A, DOP1A, HRH4, CTSE, GTPBP10, RNH1, GPR153, NPY4R, PAPPA2, FAM90A1,
GPR31, PSTPIP1, PPARA, CEP164, PSCA, SLCO1A2, KRT24, KIAA0087, RPS2P45, TFEB, CLCN4, N4BP2L2-IT2, KLHL1, ARID5B, PCDHGA8, ARPP21, GLRX, SYT12, AKAP10, NTRK3, BCL2L2, ITFG2, VPS13D, ZFHX2, TTLL5,
ZNF355P, GPR75, TAS2R14, ADAMTSL4, H4C8, ZNF140, SLC66A3, HERC2P3, GON4L, LIMCH1, HRH3, SLC39A9, BIN3-IT1, KCNV2, CACNG5, CABP5, ATP2A1, ITGB2, GBX1, WDR59, EDA, MT2A, FAM204A, ELOA2, KIAA1654,
RARS2, KCNJ4, FURIN, LARP7, SLTM, KCNA1, NEU2, KIF25-AS1, OR3A3, TTC23, CACNG2, TBX4, CTAGE1, SKIC3, DKK2, ZC3H11A, ACTN2, MAP3K13, APIP, KRT19P2, CASP10, NCK1, FOXO4, LOC100507009, MTMR10,
EEF1G, RPL35A, SIK2, AIPL1, ZBTB7A, ARHGEF2, LIPA, FLJ20712, HACL2, INF2, ROBO4, BRAP, RRN3P1, CFTR, MAGEB4, GSTCD, NDUFAF5, LGALS8, SLC30A4, ARHGAP1, CXXC4, MLLT10, P4HB, CADM1, GRB10,
ARF1, TASP1, ABCG1, ZZEF1, TMEM156, SOCS1, CHRNB4, EPHA5, OPCML, BPHL, ZNF695, AVPR1A, SUSD4, SLC24A2, OR7C2, NBR2, DRD2, LRRN2, JRK, SLC25A16, TRIM48, PDC, KRT83, SMIM2, CAMTA2,
ZNF768, CCR6, GGTLC2, HIVEP1, PLSCR2, STK10, C22orf46P, ST6GALNAC2, TRAPPC11, ZNF701, PDE1B, MYOM2, RNPS1, OLFM1, TSHZ2, MRPL4, NIPAL3, TBC1D2B, SYF2, PPARD, TIAM1, PHF8, PKD1L1-AS1, PAM16, TBR1

Down-regulated or lower (300):
ABCD1, ACHE, ACTL7A, ADAM20, ADGRF1, AIFM1, AIRE, AKAP6, AMELY, ANAPC1, ANP32E, APOBEC3B, ARHGAP11A, ASNSD1, ATP13A2, ATP1B4, ATXN7L1, AURKA, B3GALT5, BARX2, BBS7, BCCIP, BIRC5, BLMH, BMP8B,
BMPR1B, BTC, CADM3, CANT1, CASS4, CATSPERZ, CBARP, CBR3, CCDC28B, CCDC30, CCDC33, CCDC86, CCL27, CCNB1, CCT8, CDC20, CDC25A, CDCA3, CDK2, CDKL2, CDX4, CEACAM4, CENPB, CENPI, CEP97,
CLCC1, CLEC1B, CLTB, CNBP, COA7, COPS6, COQ6, CORT, CROCC, CRYGC, CSE1L, CSK, CTDSPL, CYP2A7P1, DCAKD, DCUN1D4, DDX17, DERA, DMAC2, DNAI7, DNAJB12, DNAJC11, DNTTIP2, DPF2, DSCC1,
ELAC1, ELP6, ENOPH1, ERBB3, ERC2-IT1, ERI3, ETV2, EXOG, EXOSC2, FAM110D, FAM186A, FBP2, FIRRM, FIS1, FKRP, FNDC8, FOXD2, FOXL1, G3BP2, GART, GFRA2, GFRA3, GIPR, GLRA2, GNGT1,
GP2, GPR135, GPR50, GPR68, GRK1, GRM1, GSK3A, GSN-AS1, GTPBP1, H3-3B, HCRTR1, HEATR1, HEYL, HJURP, HOXB8, HOXC8, HOXD12, HSPA8, HTR3B, ICOSLG, IPO4, IPO5, IRS4, ISCA1, KDSR,
KIF2C, KIFBP, KLK15, KPNB1, KRT37, KRT84, L2HGDH, LGMN, LMF2, LMTK1, LOC100506571, LOC100507164, LRFN4, LRRC75B, LYN, MADCAM1, MAGEC3, MAPK1IP1L, MBOAT7, MINAR1, MIR622, MLEC, MRC2, MRPL20, MRPL39,
MRPS16, MRPS18C, MRPS7, MST1L, MTHFR, MTM1, MTMR8, MTOR, MYCBP, NDUFA2, NDUFB1, NECTIN1, NF2, NFKB1, NFYA, NIN, NIPSNAP1, NOC2L, NPEPL1, NRL, NTN1, NTRK1, NUP62, NUP85, NXT1,
ODF1, OR2F1, OXA1L, OXT, PACC1, PAFAH1B3, PARP1, PARP2, PAX3, PBOV1, PCDHGC3, PDCD2, PDK1, PDZD7, PGAM1, PGAP6, PHKA1, PI15, PIMREG, PITX3, PKNOX2, PMEL, PNLIPRP2, POU6F2, PPA2,
PPP3CB, PRIM1, PRKACG, PRKG2, PSG11, PTCH2, PTTG3P, PUF60, PUS7, QSER1, RAC2, RAD51, RAE1, RAP2B, RHO, RHOT1, RITA1, RNF208, RPL18, RPL3L, RPL7A, RPLP0, RPS12, RPS15, RPS19,
RPS29, RPS6, RRP1B, RS1, RUNX1, RUVBL2, RWDD2A, RXFP3, SAA3P, SACM1L, SCAND2P, SCIN, SCLY, SDHB, SEC14L4, SIRT6, SLC1A5, SLC25A10, SLC30A1, SLC35F6, SLC45A2, SLC67A1-AS, SLC6A13, SNTB2, SNX24,
SOX14, SRM, SRRM1, SUPT5H, SUV39H1, TACR1, TADA2A, TAF6L, TBX1, TBX10, TBX5, TCP10L3, THYN1, TIGD6, TMCO1, TNK2, TNR, TPGS2, TRBV10-2, TREH, TRMO, TRPC7, TRPM1, TSPAN4, TSPY1,
TSSK1B, TTC22, TULP1, TYMS, UBA3, UBC, UCP3, UQCRC1, VENTXP1, WDR25, WDR4, WWP2, XPO1, XRCC3, YIF1B, ZBP1, ZC2HC1C, ZMPSTE24, ZNF174, ZNF207, ZNF324B, ZNF443, ZNF771, ZNF79, ZSCAN5A
